Organism: Homo sapiens
Source: Harmonizome dataset LINCS L1000 CMAP Chemical Perturbation Consensus Signatures
Set type: small molecule perturbation
Association: gene-small molecule associations by differential expression of gene following small molecule perturbation
Measurement: gene expression by L1000 assay

Increased expression (1):
DDB2

Decreased expression (4):
- PLK1 (polo like kinase 1)
- KIF20A (kinesin family member 20A)
- CENPF (centromere protein F)
- CDCA3 (cell division cycle associated 3)

Set: pralatrexate
